# Hexylresorcinol_LS 180

Organism: Homo sapiens
Source: Harmonizome dataset Tahoe Therapeutics Tahoe 100M Perturbation Atlas
Set type: drug perturbation
Association: gene-drug perturbation associations by differential expression of gene following drug perturbation
Measurement: gene expression by RNA-seq

Hexylresorcinol perturbation in LS 180 cell line (Tahoe Therapeutics)

Increased expression (100):
- H1-0 (H1.0 linker histone)
- NDRG1 (N-myc downstream regulated 1)
- TNS4 (tensin 4)
- ONECUT3 (one cut homeobox 3)
- AHNAK (AHNAK nucleoprotein)
- MT2A (metallothionein 2A)
- PRSS3 (serine protease 3)
- AREG (amphiregulin)
- EZR (ezrin)
- CEMIP (cell migration inducing hyaluronidase 1)
- TMSB10 (thymosin beta 10)
- PLAUR (plasminogen activator, urokinase receptor)
- FTL (ferritin light chain)
- KDM7A (lysine demethylase 7A)
- MUC6 (mucin 6, oligomeric mucus/gel-forming (gene/pseudogene))
- RNF43 (ring finger protein 43)
- KRT19 (keratin 19)
- MT1X (metallothionein 1X)
- MUC5B (mucin 5B, oligomeric mucus/gel-forming)
- ABHD17C (abhydrolase domain containing 17C, depalmitoylase)
- FAM13A (family with sequence similarity 13 member A)
- PGK1 (phosphoglycerate kinase 1)
- EIF1 (eukaryotic translation initiation factor 1)
- KLF3 (KLF transcription factor 3)
- PTMA (prothymosin alpha)
- BCL2L1 (BCL2 like 1)
- DNM2 (dynamin 2)
- S100A10 (S100 calcium binding protein A10)
- RPS12 (ribosomal protein S12)
- ZNF292 (zinc finger protein 292)
- ESYT2 (extended synaptotagmin 2)
- PTCH1 (patched 1)
- PFKFB3 (6-phosphofructo-2-kinase/fructose-2,6-biphosphatase 3)
- TXNIP (thioredoxin interacting protein)
- ETS2 (ETS proto-oncogene 2, transcription factor)
- ELF3 (E74 like ETS transcription factor 3)
- TNFRSF10B (TNF receptor superfamily member 10b)
- B4GALT5 (beta-1,4-galactosyltransferase 5)
- KCNK1 (potassium two pore domain channel subfamily K member 1)
- TGFBR2 (transforming growth factor beta receptor 2)
- RHPN2 (rhophilin Rho GTPase binding protein 2)
- BAIAP2L1 (BAR/IMD domain containing adaptor protein 2 like 1)
- NR4A1 (nuclear receptor subfamily 4 group A member 1)
- GPRC5A (G protein-coupled receptor class C group 5 member A)
- ANXA11 (annexin A11)
- PTPRR (protein tyrosine phosphatase receptor type R)
- NKD1 (NKD inhibitor of Wnt signaling pathway 1)
- TPT1 (tumor protein, translationally-controlled 1)
- LAMB3 (laminin subunit beta 3)
- RPL36 (ribosomal protein L36)
- UQCRB (ubiquinol-cytochrome c reductase binding protein)
- SERF2 (small EDRK-rich factor 2)
- PPARG (peroxisome proliferator activated receptor gamma)
- PPDPF (pancreatic progenitor cell differentiation and proliferation factor)
- ABHD2 (abhydrolase domain containing 2, acylglycerol lipase)
- MINK1 (misshapen like kinase 1)
- TMEM45B (transmembrane protein 45B)
- LENG8 (leukocyte receptor cluster member 8)
- PRAG1 (PEAK1 related, kinase-activating pseudokinase 1)
- NEDD9 (neural precursor cell expressed, developmentally down-regulated 9)
- FOSL1 (FOS like 1, AP-1 transcription factor subunit)
- S100A9 (S100 calcium binding protein A9)
- EPHA2 (EPH receptor A2)
- RNF145 (ring finger protein 145)
- PLEKHA2 (pleckstrin homology domain containing A2)
- RPS3 (ribosomal protein S3)
- SPPL3 (signal peptide peptidase like 3)
- P4HA1 (prolyl 4-hydroxylase subunit alpha 1)
- YWHAZ (tyrosine 3-monooxygenase/tryptophan 5-monooxygenase activation protein zeta)
- USP6NL (USP6 N-terminal like)
- PER2 (period circadian regulator 2)
- FHIP1A (FHF complex subunit HOOK interacting protein 1A)
- PTPRF (protein tyrosine phosphatase receptor type F)
- SPRED2 (sprouty related EVH1 domain containing 2)
- NCOR2 (nuclear receptor corepressor 2)
- BRD4 (bromodomain containing 4)
- NAP1L1 (nucleosome assembly protein 1 like 1)
- GPA33 (glycoprotein A33)
- PRRC2C (proline rich coiled-coil 2C)
- DDIT4 (DNA damage inducible transcript 4)
- RREB1 (ras responsive element binding protein 1)
- RBPJ (recombination signal binding protein for immunoglobulin kappa J region)
- FBXO32 (F-box protein 32)
- KDELR1 (KDEL endoplasmic reticulum protein retention receptor 1)
- FOS (Fos proto-oncogene, AP-1 transcription factor subunit)
- PNISR (PNN interacting serine and arginine rich protein)
- SLCO4A1 (solute carrier organic anion transporter family member 4A1)
- NCOR1 (nuclear receptor corepressor 1)
- VEGFA (vascular endothelial growth factor A)
- H3-3B (H3.3 histone B)
- WDR45B (WD repeat domain 45B)
- LAMC2 (laminin subunit gamma 2)
- SLC25A5 (solute carrier family 25 member 5)
- RPL26 (ribosomal protein L26)
- CTNNB1 (catenin beta 1)
- TPD52 (tumor protein D52)
- B3GNT5 (UDP-GlcNAc:betaGal beta-1,3-N-acetylglucosaminyltransferase 5)
- CCNL1 (cyclin L1)
- ANKRD12 (ankyrin repeat domain 12)
- BHLHE40 (basic helix-loop-helix family member e40)

Decreased expression (100):
HSP90B1, NPSR1, ATP1B1, HSP90AA1, HSPA5, FAT1, EXT1, HSPD1, SLC12A2, PTPRK, ALCAM, MYO1E, CD55, MBNL1, GMDS, KLF5, PABPC1, LMO7, ACTG1, NALF1, KRT18, CANX, ANTXR2, ZSWIM6, LDHA,
VCL, PDE4D, GREB1L, MBNL2, PITPNC1, BCAT1, PDLIM5, PSD3, EPS8, SLC38A2, POF1B, NAB1, SLC35F3, PDIA3, GRIN2B, PRG2, SLC7A11, PPP3CA, MLEC, SLC5A3, SLCO1B3-SLCO1B7, MARCHF3, HDLBP, NFAT5, LPP,
RPL35A, HSP90AB1, SLCO1B3, PALLD, EGFR, ASPH, TTC3, NRXN3, PTPRB, ANKRD17, RAB10, LGALS3, PATJ, ARIH1, CLOCK, CATSPERB, ATP2A2, INTS6, FHIT, AGR2, MAML2, RNF217, SPTAN1, GLS2, EIF4G2,
AGAP1, ITGA6, ENO1, DYNC1H1, USP53, CCND1, TPM4, PRKDC, ATP2B1, MAML3, DLGAP1, MED13, ARHGAP26, SQSTM1, CCSER1, TAS2R14, DENND1A, CALM1, STT3B, EPB41L2, ABLIM1, B4GALNT3, GPHN, HMGA1, FBXO11
